# NEK2

Organism: Homo sapiens
Source: Harmonizome dataset LINCS L1000 CMAP CRISPR Knockout Consensus Signatures
Set type: gene perturbation
Association: gene-gene associations by differential expression of gene A following perturbation of gene B
Measurement: gene expression by L1000 assay

NIMA-related kinase 2. This gene encodes a serine/threonine-protein kinase that is involved in mitotic regulation. This protein is localized to the centrosome, and undetectable during G1 phase, but accumulates progressively throughout the S phase, reaching maximal levels in late G2 phase. Alternatively spliced transcript variants encoding different isoforms with distinct C-termini have been noted for this gene. [provided by RefSeq, Feb 2011] (NCBI Entrez Gene Database, 4751)

Increased expression (250):
GNAS, HSPB8, MIR22HG, HOPX, SIK1, GPX3, SELENOP, COL4A5, FBN2, LMO3, SERPINB2, APOD, PCNA, BAG3, BMP2, FHL1, DKK1, MAP1LC3B, UCHL1, SLC7A5, GPNMB, CLU, THBS1, NEDD9, CDKN1A,
MAF, SMAD3, S100P, DES, ZIC1, GABARAPL1, AKAP12, AMIGO2, TUFT1, MOXD1, FLRT3, TENT5A, MLLT11, KANK1, ADARB1, TMEM45A, XIC, IL13RA2, CXCL14, MMP1, IFI27, TSPAN13, KLHL21, COL4A6, BAMBI,
HERPUD1, DYNLL1, CAMK2N1, PHACTR2, CADM1, SEMA3C, MT1X, MFAP5, TNFRSF10B, SNAP25, SLC38A1, ISG15, NPTX1, CYP4B1, RFTN1, KRT14, PERP, FN1, AQP3, ADM, STK26, CTSB, MOSPD1, SEL1L3, LCP1,
SCG5, TRIM22, TFPI2, DNAJB9, DAB2, ST3GAL5, AKAP8, NRCAM, RPS27L, DNAJC12, DHRS2, TNIP1, KCNJ16, TUBB2B, JAG1, MBNL2, GOLGA8A, FAM13B, COLEC12, MAN1C1, EGR1, SEC24A, ZBED2, YPEL5, SORBS1,
MT1E, PGRMC2, TNS3, BBX, CLEC2B, ZNF395, BNIP3, PRDX1, QPCT, FABP7, TGFA, MT1F, STOM, ADH1B, PCOLCE2, CTSA, MT1H, LRRN3, TCL1A, GRN, PTPRK, EPHA2, SLC2A1, SOCS2, PLCB1,
STON1, RNASET2, DSP, AKR1C2, HDAC9, REXO2, ELF4, TCIM, CD9, WIPI1, ADAM9, POLR2D, HLA-A, TXNDC9, LBH, SPOCK1, COL9A3, FUCA1, IFI6, PTN, CTSC, P4HA1, ZNF331, GPM6A, RBPMS,
PDE8B, MEOX2, SETBP1, KRT6A, SEC14L1, RRM2, QSOX1, BACH2, PKIA, FAM3C, SCGB2A2, RAB11FIP2, SPARC, FEZ1, KLRK1, FOXO1, CHPF2, ZFPM2, NUSAP1, PGC, RBM38, SLC30A1, MT1HL1, GAPDH, ABCA1,
ATP1A2, CD163, TNXB, NLRP2, STK10, PAM, MAST4, DSTN, SMPDL3A, SERPINB8, PCP4, ARF4, FAM8A1, CDYL, JCHAIN, FEZ2, LPCAT1, C5orf15, ARHGEF3, CD44, SPIB, PDE4D, ITM2B, CSTA, CDV3,
SYT1, WWTR1, TJP2, ADI1, TCF4, RCAN1, SAMD4A, CRYAB, MX1, TMX4, OSBPL2, ENTPD4, ATP2A2, ZNF512B, GJA1, PLOD2, CCN3, ATF3, CD63, CAV1, VOPP1, PXDC1, EIF4G3, KLF9, MMP2,
RIN2, MICAL2, TIMP4, GDF15, MTMR9, KRT10, ZNF160, SOD3, TP63, BTG2, AUTS2, GPER1, SUSD5, SCEL, USP36, AQP1, SCPEP1, SH3GL2, CYP27B1, MTCL1, ODC1, VLDLR, ATP5IF1, PTPRZ1, ID4

Decreased expression (250):
H1-0, CLEC11A, LSM5, KLK6, CA2, CDCA4, ANPEP, HEATR1, IARS2, OXA1L, CRIP1, PAK1, TYMP, NOTCH3, FMO3, GRB7, CLMN, CCP110, HAUS4, IGFBP2, DHCR7, COG2, NUCKS1, KIF14, STEAP1,
CDKN2C, FKBP3, DLGAP5, ELF3, ANO1, EPHX1, CD58, CDKN3, MMP12, GALNT6, GPHN, EXT1, WFDC2, HSD11B1, COL3A1, TST, CHN1, MOCOS, ADD3, APEX1, KLK8, PPP2R3C, TNNT1, SERPINB9, COL15A1,
ACYP1, CCNA2, ACAT2, NID2, POLE2, ASRGL1, PNMA1, HEPH, UBR7, LGALS4, NDC1, HSPA2, TDP1, PRMT5, HAT1, SIGIRR, SIVA1, MDFIC, GAB2, FOXM1, PID1, ZW10, DDT, AGT, PPP2R5A,
CDC42BPB, NME4, SLC25A1, TIMM9, METTL17, NPM3, CRK, THAP12, DCXR, EFCAB11, BDH1, ACTN1, SERPINE2, GALC, PTEN, CRABP2, DEFB1, TFF3, CLNS1A, YWHAH, BUB1, HSD17B8, NEK2, H1-10, TP53BP2,
NIPSNAP2, F12, TCF7L2, MED6, ALDH1A2, ITGA6, MTA1, GEMIN2, PXMP2, CDC20, DPY19L4, DMAC2L, MNAT1, SAV1, ESD, FAF1, PTPRG, MRPS16, HP, CDCA3, SPON1, PLIN3, CCDC92, TRIM28, DEPTOR,
CLDN7, CRIP2, MYO1D, MYRF, SLC37A4, CDC42EP1, SKP2, NTS, MRPS30, NETO2, ERG28, UCHL5, UBE2S, FADS1, CNIH1, ATAD2, PKP3, CGRRF1, ASPM, MUC4, SUPT16H, COBL, DHRS7, MID1IP1, EIF3M,
MPST, PTPN3, GABRE, ERH, METRN, LIG1, AQP9, PRKCB, CHI3L1, SST, KCNJ2, ZBTB18, EXOC5, MTHFD1, DYNC1H1, PRIM1, TMEM223, ATP5F1D, PHYH, ZC3H14, RNH1, GPA33, ACOX2, HPRT1, RAPGEF5,
CFHR2, STXBP6, GAS2L1, PSMA3, UBR5, FSCN1, SLC27A5, DLAT, CENPF, ZKSCAN1, HMGCS1, GMPR2, PIR, GAS6, INSR, LMNB1, LPAR2, CEACAM5, ANG, ADRA2A, CCNB1IP1, DGLUCY, PACS2, ASMTL, PSEN1,
KIF18A, FABP5, TMED10, NMU, TMEM63A, GGT5, MMP11, SPINT2, AZGP1, NUBPL, ARF6, SULT1A1, SCFD1, SMARCD3, GNAQ, MRPL48, DALRD3, RBMX, DACT1, NIT1, MYB, TMEM38B, DAPK1, SEPTIN11, DDAH2,
INHBB, C1orf115, PNN, PLK1, GSTP1, PUF60, AK4, TOM1L1, PITX1, PAFAH1B3, DCAF10, PCSK6, BCL7C, SERPINB1, MTMR11, CDK5RAP2, AZIN1, CPE, ZNF277, DAD1, PDE1A, COL10A1, RNASEH2A, EMC9, MNDA

Link: https://ncbi.nlm.nih.gov/gene/4751
